Gabapentin
Homo sapiens, Enrichr library LINCS L1000 Chem Pert Consensus Sigs

Set type: genes differentially expressed after treatment with a drug or compound
Resource: https://maayanlab.cloud/sigcom-lincs/#/Download

Up-regulated or higher (246):
CRISPLD2, TMEM158, SNRK, DLD, DEFB1, FABP7, KLRB1, RBP4, NPEPL1, EDN3, KRT19, HTATIP2, IGFBP5, PLA2G2A, TFPI2, RBM12B, SETD6, CLDN7, UQCRH, GOLGA8A, LTA4H, MT1E, CTSD, KLF6, PLEKHJ1,
MARCKS, QKI, MFSD1, CFI, DHRS2, PLPBP, RARRES2, CNR1, DNAJB1, HMGB3, PRKAR2B, TLR4, TMT1A, ZNF665, IRF8, LYN, TSPAN12, HSPA1A, SGK1, TRAPPC3, CDCA4, NPIPB3, TGFBR2, SLC43A3, MPC1,
ZNF721, NKG7, PAEP, TMEM45A, BST2, ICAM2, STUB1, ZBTB20, BNC2, FZD6, IRF7, NFATC4, MRPL12, CX3CR1, TMEM33, ADAT1, VCAN, DUSP5, FBXW12, UGCG, RHOB, NDFIP1, CLEC7A, ZNF134, MATN2,
LYPD1, POP5, PRR11, SEH1L, CES1, NPTX1, KIF5C, COXFA4L2, TARP, MYBL1, PJA2, EPCAM, HAUS2, FJX1, NPDC1, SERPINA5, ADD3, TFPI, SPAG16, CCDC47, THBS2, ASCL1, CAPZA2, COL6A2, TXNDC9,
AP1S2, FOSB, CRYZL1, HOPX, TF, CFDP1, KIF14, CDKAL1, HNRNPL, HP, LUM, ATP8B1, THBS1, RAB11FIP1, RGS4, SPP1, CCN1, KCTD12, MGLL, IGFBP4, VOPP1, E2F2, UCHL1, SATB2, EMP1,
RND3, PPA1, KRT18, TNFSF10, ADAM10, KCNJ16, SLC25A37, HMMR, GPX3, CASP10, HELLS, ANXA1, LPAR6, CXCL8, LSP1, CCN2, SRSF1, UGDH, NAE1, TRIM44, LONP2, NDN, BHLHE41, TRPV2, TMEM176B,
PECR, CXCL12, AOC1, PTP4A1, DHFR, NOTCH2NLA, ECHDC2, CLEC11A, CYBB, SELPLG, ANGPTL2, RNASET2, IER5, CFH, COG5, UBE2M, STK10, ZSCAN18, TAOK1, ZNF544, ZNF586, MAGEA12, MS4A6A, OLFML2A, ATF3,
SHCBP1, TNFSF14, RELB, ANXA6, BEX4, SLIT1, PRDX2, CXCL14, IFI6, ZNF329, EIF5A, CDH6, ID2, ZNF587, ID4, SCD, CASP2, TM9SF3, FBP1, ELOVL2, OPN3, LBP, MCL1, SYT17, HTRA1,
GLDC, UBE2S, FGG, LCN2, EFNB2, P4HTM, MMD, CDH2, EMP3, LYPLA1, IFNAR2, WSB1, GTF2H3, RUFY3, LMNB1, UGT2B28, FRMD4A, ESR1, FCN1, DNASE1L3, SULF1, CD300A, HSPB1, AHR, IFNAR1,
PLK1, FGB, VNN1, CYBA, AKIRIN1, CCNA2, LXN, ZNF160, ZNF611, HACD3, FGA, TSPAN13, CLEC2B, SLC5A6, LDB2, SPINK2, ZNF573, NDUFS7, HERPUD1, TMEM176A, GPM6B

Down-regulated or lower (241):
ABCC3, ABCG1, ACTA1, ACTB, ADCY1, ADCY2, ADH1B, AGTR1, AKR1C3, AMPD3, ANPEP, APEX1, APOD, AQP3, ARNT2, ASNS, ATF4, AUTS2, BCR, C2CD2, C2CD5, CALML4, CALML5, CAPN3, CASP3,
CCT6B, CD99, CDK2AP1, CDKN1C, CDR2L, CEACAM6, CELSR1, CHAC1, CHGB, CIAO3, CKAP4, CKB, CKM, CLIC4, COL21A1, COL4A5, COL4A6, COQ8A, CREB3L2, CSRP3, CTSV, CXCL10, CXCL3, CXCL5, CYP1B1,
DCLK1, DDIT4, DDX10, DEPP1, DEPTOR, DES, DGKD, DLK1, DMD, DNM1L, DRAM1, DRC9, DSE, DST, DUSP2, ELL2, ENPP2, EPB41L4B, ERBB4, ERBIN, ETNK1, FABP6, FBXL12, FEZ2, FGFR3,
FKBP4, FNBP1, FOXK2, FTH1, FZD5, GABRP, GADD45A, GADD45G, GCNT1, GDF15, GNAI1, GNAS, GPC4, GRB7, GRIA2, GSTA1, GSTT1, GYG1, HAX1, HDAC4, HGF, HK2, HLA-DQA1, HOXC6, HSPA8,
HSPB7, HSPG2, IDE, IGFBP6, IL17RB, IRS2, ITGB4, KCNS3, KIF1B, KLF11, KLF13, KLHL41, KRT81, LGR5, LRIG1, LRRC47, LTF, LYST, MAMLD1, MAN2A1, MAP7, MAPK6, MBNL2, MED24, MMP1,
MMP10, MMP3, MN1, MORC2, MORF4L2, MTUS1, MXRA7, MYL1, MYL2, MYL6B, MYLK, MYO1D, MYOT, MYRF, NARF, NEK7, NFATC3, NUPR1, NXN, OLFML2B, OSR2, OXA1L, PAX5, PBLD, PCBP2,
PENK, PFN2, PIAS1, PKM, PLAGL2, PLEKHB1, PLXNB2, PLXND1, PMF1, PRAME, PROCR, PRPS2, PRR15L, PRR16, PRSS8, PSD3, RAB40B, RAP2C, RBBP7, RCAN2, REG1A, REG3A, RNASE1, RPN2, RPS4Y1,
RTN1, RTN4, S100A2, SAV1, SCGB1A1, SCGB1D2, SCGB2A1, SEC13, SERPINB5, SERPINE2, SGCB, SH3BP4, SHC1, SIK1, SLC22A4, SLC25A14, SLC25A6, SLC2A5, SLC6A8, SLC7A11, SLC7A5, SLCO4A1, SMAD1, SMC1A, SNAP25,
SOX9, SPEN, SQSTM1, SRC, SSBP2, ST18, STK26, STMN2, SVIL, SYCP2, SYT1, TBC1D16, TGFBI, TIMP1, TJP2, TMBIM1, TMSB15A, TNC, TNFAIP8, TNNC1, TNNC2, TPM2, TPM4, TSPAN8, TTN,
TUBA4A, TUBB4A, UBA1, USP11, USP13, VAT1, VEGFA, VPREB3, VSNL1, WDR45, YBX3, ZBED1, ZBTB16, ZFP36L2, ZIC1, ZNF395
